Organism: Homo sapiens
Source: Harmonizome dataset Carcinogenome Chemical Perturbation Carcinogenicity Signatures
Set type: small molecule perturbation
Association: gene-small molecule perturbation associations by differential expression of gene following small molecule perturbation
Measurement: gene expression by L1000 assay

Increased expression (15):
- MAPKAPK5 (MAPK activated protein kinase 5)
- BZW2 (basic leucine zipper and W2 domains 2)
- UBQLN2 (ubiquilin 2)
- INPP4B (inositol polyphosphate-4-phosphatase type II B)
- AGR2 (anterior gradient 2, protein disulphide isomerase family member)
- BMP4 (bone morphogenetic protein 4)
- STK10 (serine/threonine kinase 10)
- SNCA (synuclein alpha)
- PRR7 (proline rich 7, synaptic)
- DHRS2 (dehydrogenase/reductase 2)
- SUPV3L1 (Suv3 like RNA helicase)
- EIF4EBP1 (eukaryotic translation initiation factor 4E binding protein 1)
- DNAJC15 (DnaJ heat shock protein family (Hsp40) member C15)
- DENND2D (DENN domain containing 2D)
- BTAF1 (B-TFIID TATA-box binding protein associated factor 1)

Decreased expression (27):
MAPK13 TRAPPC3 CD44 MAPKAPK3 TIMP1 NUP85 KCTD2 CANT1 TOMM34 SCAND1 BASP1 ANXA2 LLGL2 FCHSD2 FPGS MRPS15 SLC35F2 FBXO7 MRPS7 MEAF6 GGA3 TMEM94 ACOX1 AGO1 FOS
MRPL58 GRB2

Gene list: CRCGN016_MCF10A.WT.HP_24H:P13
5-nitro-o-anisidine 99.09 um perturbation at 24 h in MCF10A.WT.HP (Carcinogenome)
